Organism: Homo sapiens
Source: Enrichr library Proteomics Drug Atlas 2023
Set type: proteins whose abundance changes after treatment with a compound
Resource: https://www.nature.com/articles/s41587-022-01539-0

Up-regulated or higher (145):
- FBXL15 (F-box and leucine rich repeat protein 15)
- YKT6 (YKT6 vesicular SNARE protein)
- LRRC45 (leucine rich repeat containing 45)
- PIP4P2 (phosphatidylinositol-4,5-bisphosphate 4-phosphatase 2)
- FKBP1A (FKBP prolyl isomerase 1A)
- LBR (lamin B receptor)
- MRPS23 (mitochondrial ribosomal protein S23)
- ELOC (elongin C)
- COPS6 (COP9 signalosome subunit 6)
- ZNF175 (zinc finger protein 175)
- ELAVL1 (ELAV like RNA binding protein 1)
- CPAP (centrosome assembly and centriole elongation protein)
- ERGIC2 (ERGIC and golgi 2)
- ANKRD39 (ankyrin repeat domain 39)
- FLCN (folliculin)
- RBM4B (RNA binding motif protein 4B)
- NOC4L (nucleolar complex associated 4 homolog)
- PPP3CB (protein phosphatase 3 catalytic subunit beta)
- HCFC2 (host cell factor C2)
- NDUFA6 (NADH:ubiquinone oxidoreductase subunit A6)
- QDPR (quinoid dihydropteridine reductase)
- EIF4A3 (eukaryotic translation initiation factor 4A3)
- NAF1 (nuclear assembly factor 1 ribonucleoprotein)
- NPHP3 (nephrocystin 3)
- ZFYVE9 (zinc finger FYVE-type containing 9)
- WTIP (WT1 interacting protein)
- MANEA (mannosidase endo-alpha)
- EPB41L1 (erythrocyte membrane protein band 4.1 like 1)
- ICMT (isoprenylcysteine carboxyl methyltransferase)
- DNAH14 (dynein axonemal heavy chain 14)
- ACTN3 (actinin alpha 3)
- RNF6 (ring finger protein 6)
- PXMP4 (peroxisomal membrane protein 4)
- EHF (ETS homologous factor)
- ADK (adenosine kinase)
- MEMO1 (mediator of cell motility 1)
- CNTLN (centlein)
- SCMH1 (Scm polycomb group protein homolog 1)
- LENG9 (leukocyte receptor cluster member 9)
- HNRNPA2B1 (heterogeneous nuclear ribonucleoprotein A2/B1)
- MCM4 (minichromosome maintenance complex component 4)
- NTSR1 (neurotensin receptor 1)
- GREB1 (growth regulating estrogen receptor binding 1)
- DLG3 (discs large MAGUK scaffold protein 3)
- CARD19 (caspase recruitment domain family member 19)
- FDFT1 (farnesyl-diphosphate farnesyltransferase 1)
- MAT1A (methionine adenosyltransferase 1A)
- PPP2R1A (protein phosphatase 2 scaffold subunit Aalpha)
- XBP1 (X-box binding protein 1)
- GATA2 (GATA binding protein 2)
- PTPN21 (protein tyrosine phosphatase non-receptor type 21)
- FKBP4 (FKBP prolyl isomerase 4)
- ZNF672 (zinc finger protein 672)
- PAQR7 (progestin and adipoQ receptor family member 7)
- MARVELD3 (MARVEL domain containing 3)
- PPP6R1 (protein phosphatase 6 regulatory subunit 1)
- CD81 (CD81 molecule)
- PSPH (phosphoserine phosphatase)
- ERCC6 (ERCC excision repair 6, chromatin remodeling factor)
- MLXIP (MLX interacting protein)
- SEC61A1 (SEC61 translocon subunit alpha 1)
- ENOPH1 (enolase-phosphatase 1)
- MRFAP1 (Morf4 family associated protein 1)
- CIAO3 (cytosolic iron-sulfur assembly component 3)
- NEIL1 (nei like DNA glycosylase 1)
- RTN4 (reticulon 4)
- LSR (lipolysis stimulated lipoprotein receptor)
- MYO3A (myosin IIIA)
- SLC25A26 (solute carrier family 25 member 26)
- HMGB2 (high mobility group box 2)
- AMOTL1 (angiomotin like 1)
- CYB5B (cytochrome b5 type B)
- RAD1 (RAD1 checkpoint DNA exonuclease)
- DUSP7 (dual specificity phosphatase 7)
- TIGD5 (tigger transposable element derived 5)
- FAM117A (family with sequence similarity 117 member A)
- ZNF205 (zinc finger protein 205)
- NOP10 (NOP10 ribonucleoprotein)
- PAFAH1B2 (platelet activating factor acetylhydrolase 1b catalytic subunit 2)
- SPCS1 (signal peptidase complex subunit 1)
- CYBRD1 (cytochrome b reductase 1)
- PALB2 (partner and localizer of BRCA2)
- RPS3A (ribosomal protein S3A)
- XDH (xanthine dehydrogenase)
- RBM20 (RNA binding motif protein 20)
- SYTL3 (synaptotagmin like 3)
- CNN3 (calponin 3)
- STIP1 (stress induced phosphoprotein 1)
- ASB3 (ankyrin repeat and SOCS box containing 3)
- CLN3 (CLN3 lysosomal/endosomal transmembrane protein, battenin)
- SDF2 (stromal cell derived factor 2)
- TMEM59 (transmembrane protein 59)
- PIAS3 (protein inhibitor of activated STAT 3)
- TCERG1 (transcription elongation regulator 1)
- PKP2 (plakophilin 2)
- COMMD2 (COMM domain containing 2)
- ATP8B3 (ATPase phospholipid transporting 8B3)
- LRRC58 (leucine rich repeat containing 58)
- MID1IP1 (MID1 interacting protein 1)
- ZNF669 (zinc finger protein 669)
- NR1D2 (nuclear receptor subfamily 1 group D member 2)
- NFYA (nuclear transcription factor Y subunit alpha)
- SAYSD1 (SAYSVFN motif domain containing 1)
- KMT2B (lysine methyltransferase 2B)
- PSMA8 (proteasome 20S subunit alpha 8)
- USH2A (usherin)
- CNPY3 (canopy FGF signaling regulator 3)
- FGA (fibrinogen alpha chain)
- ZSCAN32 (zinc finger and SCAN domain containing 32)
- GALNT5 (polypeptide N-acetylgalactosaminyltransferase 5)
- STRAP (serine/threonine kinase receptor associated protein)
- MSANTD3 (Myb/SANT DNA binding domain containing 3)
- GPRC5B (G protein-coupled receptor class C group 5 member B)
- TGOLN2 (trans-golgi network protein 2)
- ANAPC11 (anaphase promoting complex subunit 11)
- SYN2 (synapsin II)
- SLC35A4 (solute carrier family 35 member A4)
- MYH15 (myosin heavy chain 15)
- PPAT (phosphoribosyl pyrophosphate amidotransferase)
- SLC3A2 (solute carrier family 3 member 2)
- ELOB (elongin B)
- DYNLL1 (dynein light chain LC8-type 1)
- CCDC112 (coiled-coil domain containing 112)
- GNAI2 (G protein subunit alpha i2)
- GAS6 (growth arrest specific 6)
- ASPSCR1 (ASPSCR1 tether for SLC2A4, UBX domain containing)
- CSRNP1 (cysteine and serine rich nuclear protein 1)
- PPP1R26 (protein phosphatase 1 regulatory subunit 26)
- RNF2 (ring finger protein 2)
- FN1 (fibronectin 1)
- PRPS1 (phosphoribosyl pyrophosphate synthetase 1)
- MAGEA12 (MAGE family member A12)
- AAMDC (adipogenesis associated Mth938 domain containing)
- TKT (transketolase)
- KLF4 (KLF transcription factor 4)
- SPATA2 (spermatogenesis associated 2)
- WDR20 (WD repeat domain 20)
- REX1BD (required for excision 1-B domain containing)
- ARFGEF1 (ARF guanine nucleotide exchange factor 1)
- BAIAP2 (BAR/IMD domain containing adaptor protein 2)
- B2M (beta-2-microglobulin)
- SRSF11 (serine and arginine rich splicing factor 11)
- MTCH2 (mitochondrial carrier 2)
- SYDE1 (synapse defective Rho GTPase activating protein 1)
- GLI4 (GLI family zinc finger 4)

Down-regulated or lower (143):
- ABCA13 (ATP binding cassette subfamily A member 13)
- ABCD1 (ATP binding cassette subfamily D member 1)
- ABRACL (ABRA C-terminal like)
- ACSL6 (acyl-CoA synthetase long chain family member 6)
- ADAM22 (ADAM metallopeptidase domain 22)
- AKIRIN2 (akirin 2)
- ALDH1A1 (aldehyde dehydrogenase 1 family member A1)
- ALYREF (Aly/REF export factor)
- ANKRD16 (ankyrin repeat domain 16)
- APBA3 (amyloid beta precursor protein binding family A member 3)
- ARL6IP6 (ARF like GTPase 6 interacting protein 6)
- ATXN1L (ataxin 1 like)
- AZGP1 (alpha-2-glycoprotein 1, zinc-binding)
- BCORL1 (BCL6 corepressor like 1)
- BTG3 (BTG anti-proliferation factor 3)
- CACNA2D2 (calcium voltage-gated channel auxiliary subunit alpha2delta 2)
- CEP104 (centrosomal protein 104)
- CEP72 (centrosomal protein 72)
- CLASP2 (cytoplasmic linker associated protein 2)
- CLGN (calmegin)
- CLIC6 (CLIC family member 6)
- CLN8 (CLN8 transmembrane ER and ERGIC protein)
- CMC1 (C-X9-C motif containing 1)
- COL14A1 (collagen type XIV alpha 1 chain)
- COMTD1 (catechol-O-methyltransferase domain containing 1)
- CPN1 (carboxypeptidase N subunit 1)
- CR2 (complement C3d receptor 2)
- CRBN (cereblon)
- CRTC1 (CREB regulated transcription coactivator 1)
- CYP24A1 (cytochrome P450 family 24 subfamily A member 1)
- CYP4V2 (cytochrome P450 family 4 subfamily V member 2)
- DERPC (DERPC proline and glycine rich nuclear protein)
- DIABLO (diablo IAP-binding mitochondrial protein)
- DNAJB2 (DnaJ heat shock protein family (Hsp40) member B2)
- DNM1L (dynamin 1L)
- DYNC2LI1 (dynein cytoplasmic 2 light intermediate chain 1)
- EFCAB7 (EF-hand calcium binding domain 7)
- ELL3 (elongation factor for RNA polymerase II 3)
- EPB41L5 (erythrocyte membrane protein band 4.1 like 5)
- FAS (Fas cell surface death receptor)
- FGF19 (fibroblast growth factor 19)
- FKBPL (FKBP prolyl isomerase like)
- FSTL1 (follistatin like 1)
- FUT1 (fucosyltransferase 1 (H blood group))
- FXN (frataxin)
- FXR1 (FMR1 autosomal homolog 1)
- FZD7 (frizzled class receptor 7)
- GNPTG (N-acetylglucosamine-1-phosphate transferase subunit gamma)
- GPANK1 (G-patch domain and ankyrin repeats 1)
- GPATCH3 (G-patch domain containing 3)
- GRHL1 (grainyhead like transcription factor 1)
- GRN (granulin precursor)
- GSTO2 (glutathione S-transferase omega 2)
- HHEX (hematopoietically expressed homeobox)
- HIVEP1 (HIVEP zinc finger 1)
- HYKK (hydroxylysine kinase)
- IFI30 (IFI30 lysosomal thiol reductase)
- IGFBP5 (insulin like growth factor binding protein 5)
- IGFN1 (immunoglobulin like and fibronectin type III domain containing 1)
- ITFG1 (integrin alpha FG-GAP repeat containing 1)
- JRK (Jrk helix-turn-helix protein)
- KIF27 (kinesin family member 27)
- KMT2C (lysine methyltransferase 2C)
- KPNA5 (karyopherin subunit alpha 5)
- LAPTM4A (lysosomal protein transmembrane 4 alpha)
- LPCAT2 (lysophosphatidylcholine acyltransferase 2)
- LTBR (lymphotoxin beta receptor)
- MAN2C1 (mannosidase alpha class 2C member 1)
- MARK4 (microtubule affinity regulating kinase 4)
- MBP (myelin basic protein)
- MCFD2 (multiple coagulation factor deficiency 2, ER cargo receptor complex subunit)
- MDP1 (magnesium dependent phosphatase 1)
- MEGF8 (multiple EGF like domains 8)
- MERTK (MER proto-oncogene, tyrosine kinase)
- METTL6 (methyltransferase 6, tRNA N3-cytidine)
- MKRN1 (makorin ring finger protein 1)
- MSRB2 (methionine sulfoxide reductase B2)
- MT1X (metallothionein 1X)
- MYRF (myelin regulatory factor)
- NDUFS5 (NADH:ubiquinone oxidoreductase subunit S5)
- NDUFS6 (NADH:ubiquinone oxidoreductase subunit S6)
- NEBL (nebulette)
- NFYB (nuclear transcription factor Y subunit beta)
- NPDC1 (neural proliferation, differentiation and control 1)
- NQO1 (NAD(P)H quinone dehydrogenase 1)
- ODF2L (outer dense fiber of sperm tails 2 like)
- P3H2 (prolyl 3-hydroxylase 2)
- PBLD (phenazine biosynthesis like protein domain containing)
- PEG10 (paternally expressed 10)
- PHC1 (polyhomeotic homolog 1)
- PIP (prolactin induced protein)
- PIP4P1 (phosphatidylinositol-4,5-bisphosphate 4-phosphatase 1)
- PLEK (pleckstrin)
- PLPP6 (phospholipid phosphatase 6)
- POF1B (POF1B actin binding protein)
- PSAP (prosaposin)
- PTPN18 (protein tyrosine phosphatase non-receptor type 18)
- R3HDM4 (R3H domain containing 4)
- RARA (retinoic acid receptor alpha)
- RASSF3 (Ras association domain family member 3)
- RMI2 (RecQ mediated genome instability 2)
- RNF167 (ring finger protein 167)
- S100A14 (S100 calcium binding protein A14)
- SERINC5 (serine incorporator 5)
- SF3B4 (splicing factor 3b subunit 4)
- SFR1 (SWI5 dependent homologous recombination repair protein 1)
- SHFL (shiftless antiviral inhibitor of ribosomal frameshifting)
- SLC37A1 (solute carrier family 37 member 1)
- SLC44A2 (solute carrier family 44 member 2 (CTL2 blood group))
- SLC71A2 (solute carrier family 71 member 2)
- SNAP91 (synaptosome associated protein 91)
- SNRPF (small nuclear ribonucleoprotein polypeptide F)
- SNX11 (sorting nexin 11)
- SPCS3 (signal peptidase complex subunit 3)
- STARD4 (StAR related lipid transfer domain containing 4)
- SUPT7L (SPT7 like, STAGA complex subunit gamma)
- TANK (TRAF family member associated NFKB activator)
- TBC1D32 (TBC1 domain family member 32)
- TIGD1 (tigger transposable element derived 1)
- TM2D3 (TM2 domain containing 3)
- TMEM134 (transmembrane protein 134)
- TMEM135 (transmembrane protein 135)
- TMEM263 (transmembrane protein 263)
- TMEM87B (transmembrane protein 87B)
- TRIML2 (tripartite motif family like 2)
- UBE2F (ubiquitin conjugating enzyme E2 F (putative))
- UNC13C (unc-13 homolog C)
- USP27X (ubiquitin specific peptidase 27 X-linked)
- VAMP4 (vesicle associated membrane protein 4)
- VPS37A (VPS37A subunit of ESCRT-I)
- WDR19 (WD repeat domain 19)
- WSB1 (WD repeat and SOCS box containing 1)
- YAF2 (YY1 associated factor 2)
- ZFP37 (ZFP37 zinc finger protein)
- ZHX3 (zinc fingers and homeoboxes 3)
- ZNF397 (zinc finger protein 397)
- ZNF444 (zinc finger protein 444)
- ZNF564 (zinc finger protein 564)
- ZNF611 (zinc finger protein 611)
- ZNF771 (zinc finger protein 771)
- ZNF805 (zinc finger protein 805)
- ZNF808 (zinc finger protein 808)
- ZRSR2 (zinc finger CCCH-type, RNA binding motif and serine/arginine rich 2)

Gene list: Seratrodast
